BRD-A18411371_2-[(chloroacetyl)(3-chlorophenyl)amino]-N-cyclohexyl-2-(4-methoxyphenyl)acetamide_HCC515_6.0_h_10.0_um
Homo sapiens, Harmonizome dataset LINCS L1000 CMAP Signatures of Differentially Expressed Genes for Small Molecules

Set type: small molecule perturbation
Association: gene-small molecule associations by differential expression of gene following small molecule perturbation
Measurement: gene expression by L1000 assay

Increased expression (80):
1060P11.3 ADM ATF3 BAG3 BNIP3 BTG2 C1QA CHI3L1 CRYAB DDIT3 DEPTOR DNAJB1 DNAJB9 DSP DUSP1 DUSP2 EGR1 ENO1 FAM13A FGL2 FOS FOSB FTH1 GAGE3 GATA3
GPNMB GULP1 H2BC8 HERPUD1 HMOX1 HSP90AB1 HSPA6 HSPA8 HSPD1 HSPH1 IER5 IFI27 ISG20 JMJD6 JUN JUNB JUND KDM3A KLF2 KLF4 KLHL24 MAFF MAGEA12 MAGEA3 MAGEA6
MAP1LC3B ME1 MME MMP12 NDNF NDRG1 NEAT1 NEFH NFIL3 NR4A1 OSER1 PERP PIR PLBD1 PLVAP POLR1D PPP1R15A PTPRO RGCC RHOB RRAGD SERTAD2 SLC7A11 TACC2 TMEM176B
TSC22D3 VEGFA XIST ZFP36 ZNF91

Decreased expression (62):
PBX1, RGS2, TESC, TM4SF1, TFF1, JADE1, NFKBIA, UBR7, DUSP6, CDH2, NFIB, HES1, SMAD3, ADRB2, PSAT1, ITM2A, RBM34, SRSF6, SERPINE2, TFF3, MYC, PLSCR4, PPP3CA, HGF, KIAA0485,
KANK2, PIP4K2B, ZNF22, CCNF, FGFR3, CCNA2, BAZ1A, AURKA, LEPR, SACS, IGFBP4, POLG2, RHOBTB3, ABCD3, F3, LAMB1, TGFBR2, NNMT, PTCH1, JADE2, RCAN1, CCND2, WWTR1, CCL2, CDC20,
ARHGAP29, SPARC, CALM1, LRIG1, DLD, PCNA, CTSC, AHR, CEACAM6, ITPRID2, ADO, VCAN
